# Cardiac Failure C0018801 mouse GSE1988 sample 273

Organism: Mus musculus
Source: Enrichr library Disease Perturbations from GEO
Set type: genes differentially expressed in disease samples or models against controls
Resource: http://www.ncbi.nlm.nih.gov/geo/

Up-regulated or higher (275):
Mt2, Crip1, Myom2, Picalm, Sult1a1, Nedd8, Hspb1, Cdv3, Slain2, Rpl31-ps17, Ctsl, Haus1, Las1l, Efhd2, Bgn, 1200016E24RIK, Cfl2, Serping1, Idh2, Fstl1, Xirp1, Inpp5a, Cxcl13, Txlnb, Atp1b3,
Ppp1r3c, Rpl26, GM19558, Fxyd5, LOC630855, Ywhae, Rpl3, Igfbp7, Csf1r, Prelp, Prnp, Aldoa, Ankrd1, Rsph3b, Npm1, Col1a2, Bag3, Apod, Ccn2, Ifitm3, Acot13, Ctnnb1, Slc38a2, Gm11702, Itgbl1,
Psme4, LOC100044627, Gask1b, Fbn1, Slc6a8, Golga4, Mybpc3, Enah, Gapdh, Myot, Csrp3, Tent5c, Fau, Cox19, Serpina3n, Mfap5, Prkar1a, Nek9, Postn, Adipor2, Myom1, Aco2, Nppb, C4b, Mcl1,
Gas5, Asb11, Ppia, Ktn1, Rpl10a, Alpk3, S100a11, Trp53inp2, Rps26, Rpl21, Actn2, Alas2, Dstn, S100a9, Sun2, Myl1, Eef2, Gm11847, Myzap, Sh3bgr, Alpk2, Rcan2, Dync1h1, Vim, Pgam2,
Ctss, Psmd2, Vcp, Srp54a, Rpl37rt, Rpl36a, Sparc, Anxa5, Ndufa8, Ifi27l2a, Slmap, Col4a2, Acadsb, Mrps34, Vwf, Ltbp2, Ccser2, Dynlrb1, H2bc13, Ubr5, Bag1, Snx3, Glul, Pgk1, Capns1,
Serpinb6b, Mgp, Pdcd5, Vps26a, Anxa3, Tcl1b3, Mif, E2f6, Art3, Acta1, Nckap1, Bnip3, Des, Ptgds, Rtn4, Lpl, Rps3a1, Gpx3, Tmbim1, Lyz1, Atp5f1a, Clu, Svil, Plaat3, Col6a1,
Nppa, Neat1, BC094435, Eef1a2, Esd, Rasl11b, Comp, Samd4, H2-K1, Smyd2, Clip1, Ly6a, Rpl10, Trim54, H1f2, Rbbp7, Ivns1abp, Myh7, 3930401B19Rik, Eef1a1, Tpi1, Pebp1, Lyz2, C3, Gars1,
Rabggtb, Clic4, Perp, Actr2, Rbm3, Cp, Gabarapl1, Ldha, Ppm1b, Retreg1, P4hb, Tgtp1, Rpl28, Gm8225, Popdc2, Rpl4, Aldh1a1, Ephx1, Anapc5, F2r, Usp47, Lmod2, Msrb1, Msn, Lrrc58,
Prg4, Naca, Pabpc4, Ttn, Rab11fip5, Ehd4, Nars1, Slc25a3, Tpr, Gm10709, Calu, Tnfrsf12a, Bsg, Ogdh, Sptan1, Selenok, Supt5, Spcs3, Vdac2, Adamts1, Fhl1, Ubxn2a, Dst, Ddx1, Tmem176b,
S100a8, Pomp, Ctla2a, Tulp4, Pde4dip, Col3a1, Loxl1, Tuba1b, Dennd5a, Ugp2, H2-Q6, Anp32b, Fth1, Got1, Ero1a, Rps8, Ptgis, Psmb7, Nrap, Eno1b, Prxl2b, Rnase4, Psma3, Pygb, Ifit1,
Tcp1, Slc25a37, Gpi1, C1qbp, H2-T23, Comt, Iscu, Ptpn11, Pdha1, Atxn10, Lgals3, Rpl6, Myl7, Ablim1, Bltp2, Pdk2, Egr1, Sqstm1, Col4a1, B2m, Hba-a1, Ndrg2, Cavin4, Tgm2, Frmd5

Down-regulated or lower (325):
2310061I04Rik, Acaa2, Acacb, Acad11, Acadm, Acads, Acadvl, Acat1, Actg1, Acyp2, Akr1b1, Akr7a5, Amd1, Ank, Ano10, Antxr2, Apbb1, Apip, Apobec2, Arl3, Arl6ip5, Arln, Asb14, Atp1a1, Atp5f1d,
Atp5f1e, Atp5mc1, Atp5mc2, Atp5pb, Atp5po, Atp6v0e, Aurkaip1, AY036118, BC004004, Bdh1, Btbd1, Calm1, Casq2, Ccng1, Cd81, Cdc34, Cdk16, Cebpzos, Ces1d, Chchd1, Chchd10, Chchd2l2, Cisd1, Ckm, Clasp1,
Cmbl, Cmc2, Cnih1, Commd1, Coq10a, Coq7, Coq8a, Coq9, Cox20, Cox5a, Cox6a1, Cox6c, Cox7a1, Coxfa4, Cpt1b, Cpt2, Creg1, Crip2, Cs, Cst3, Ctsd, Cyc1, Dcaf11, Decr1, Dgat2,
Dlat, Dnajc15, Dnpep, Ech1, Echs1, Eci1, Eci2, Eif1, Eif1b, Eif4g2, Eif5a, Elob, Emc10, Endog, Eno3, Entpd4, Etfa, Etfb, Etfdh, Fam174b, Fbp2, Fdx1, Fh1, Fhl2, Fitm1,
Fkbp3, Fmc1, Fxyd1, G0s2, Gatd3a, Cycs, Gm10268, Gm13430, Gm3150, Gm5805, Gm9790, Gng11, Gng5, Gpam, Gpc1, Gpx4, Grb14, Grcc10, Grpel1, Gstk1, Gstm5, Gstp1, H2-Aa, H2az1, H2az2,
Hadh, Hadha, Hadhb, Herpud1, Hhatl, Hibadh, Higd2a, Hint1, Hint2, Hint3, Hk2, Hopx, Hrc, Hsd17b8, Hspd1, Htra1, Ift81, Immp1l, Isca2, Itgb1bp2, Kdg4, Kdr, Klf9, Kmt5a, Lamp1,
Lgals1, LOC100503721, LOC100504949, LOC100505088, Lpin1, Macrod1, Maf1, Map1lc3a, Mcee, Mcrip2, Med30, Mff, Mgst3, Mlf1, Mmachc, Morf4l1-ps1, Mpc1, Mpc2, Mrpl12, Mrpl2, Mrpl23, Mrpl28, Mrpl32, Mrpl41, Mrpl55,
Mrps16, Mrps24, Mrps28, Msrb2, Mtfp1, Naa20, Naa38, Ndufa10, Ndufa11, Ndufa2, Ndufa5, Ndufa6, Ndufa7, Ndufa9, Ndufab1, Ndufb10, Ndufb11, Ndufb2, Ndufb4, Ndufb6, Ndufb7, Ndufc1, Ndufc2, Ndufs1, Ndufs3,
Ndufs4, Ndufs5, Ndufs6, Ndufs7, Ndufs8, Ndufv1, Ndufv2, Nfs1, Nipsnap2, Nnt, Nop10, Npepl1, Nudt3, Nudt7, Nudt8, Oaz1, Oaz1-ps, Oxct1, Pabpn1, Pacsin2, Paip2, Palld, Pam16, Pdhb, Pdk4,
Phyh, Pigp, Pink1, Pkm, Plin4, Plin5, Pln, Polr2i, Polr2k, Ppa2, Ppib, Ppp1r14c, Prdx1, Prdx3, Prdx5, Psenen, Psmb3, Psmb5, Psmb6, Psme1, Ptcd3, Ptgr3, Pttg1, Rabac1, Rbx1,
Reep5, Rpl15, Rpl22l1, Rpl34, Rpl35, Rpl39, Rpl3l, Rpl7a, Rps15a, Rps2, Rps21, Rps27l, Rps3, Rps7, Rtn2, S100a1, S100a16, Samm50, Sar1b, Cd36, Sdhaf4, Sdhb, Sdhc, Sdhd, Sec61g,
Selenbp1, Selenow, Sem1, Serpinh1, Siva1, Slc25a20, Slc39a1, Slirp, Smdt1, Smim26, Smpx, Snrnp27, Snx17, Sod2, Stard7, Sucla2, Suclg1, Syngr2, Tcap, Tecr, Tesc, Thap4, Timm23, Tma7, Tmem126a,
Tmem14c, Tmem205, Tmem223, Tmod4, Tnfaip8, Tomm40l, Tomm5, Tomm7, Tprg1l, Tsc22d1, Tspan3, Tuba4a, Twf2, Ube2r2, Ube2w, Uqcc2, Uqcr11, Uqcrb, Uqcrc1, Uqcrc2, Uqcrq, Usp2, Vldlr, Vps28, Yipf7

Study: GSE1988
